Organism: Homo sapiens
Source: Enrichr library LINCS L1000 Chem Pert
Set type: genes differentially expressed after treatment with a drug or compound
Resource: https://clue.io/

Up-regulated or higher (71):
- ABCC3 (ATP binding cassette subfamily C member 3)
- ADGRG1 (adhesion G protein-coupled receptor G1)
- ADIRF (adipogenesis regulatory factor)
- AKR1C1 (aldo-keto reductase family 1 member C1)
- AKR1C2 (aldo-keto reductase family 1 member C2)
- ALOX5 (arachidonate 5-lipoxygenase)
- ANPEP (alanyl aminopeptidase, membrane)
- ASNS (asparagine synthetase (glutamine-hydrolyzing))
- ASS1 (argininosuccinate synthase 1)
- ATF3 (activating transcription factor 3)
- ATF4 (activating transcription factor 4)
- AZGP1 (alpha-2-glycoprotein 1, zinc-binding)
- BHLHE40 (basic helix-loop-helix family member e40)
- CARS1 (cysteinyl-tRNA synthetase 1)
- CFB (complement factor B)
- CHAC1 (ChaC glutathione specific gamma-glutamylcyclotransferase 1)
- CLGN (calmegin)
- COL6A2 (collagen type VI alpha 2 chain)
- CPE (carboxypeptidase E)
- CXCL13 (C-X-C motif chemokine ligand 13)
- CYP1B1 (cytochrome P450 family 1 subfamily B member 1)
- DHRS2 (dehydrogenase/reductase 2)
- EGR1 (early growth response 1)
- EGR3 (early growth response 3)
- EIF2S3 (eukaryotic translation initiation factor 2 subunit gamma)
- EVL (Enah/Vasp-like)
- FAM117A (family with sequence similarity 117 member A)
- FHL1 (four and a half LIM domains 1)
- FOS (Fos proto-oncogene, AP-1 transcription factor subunit)
- FOSB (FosB proto-oncogene, AP-1 transcription factor subunit)
- GDF15 (growth differentiation factor 15)
- GPATCH8 (G-patch domain containing 8)
- IKZF1 (IKAROS family zinc finger 1)
- KLF4 (KLF transcription factor 4)
- MARS1 (methionyl-tRNA synthetase 1)
- MET (MET proto-oncogene, receptor tyrosine kinase)
- MTSS1 (MTSS I-BAR domain containing 1)
- PAN2 (poly(A) specific ribonuclease subunit PAN2)
- PCK2 (phosphoenolpyruvate carboxykinase 2, mitochondrial)
- PEX11A (peroxisomal biogenesis factor 11 alpha)
- PHGDH (phosphoglycerate dehydrogenase)
- PIP (prolactin induced protein)
- PMAIP1 (phorbol-12-myristate-13-acetate-induced protein 1)
- POSTN (periostin)
- POU2AF1 (POU class 2 homeobox associating factor 1)
- PPP1R3C (protein phosphatase 1 regulatory subunit 3C)
- PSAT1 (phosphoserine aminotransferase 1)
- PTGS2 (prostaglandin-endoperoxide synthase 2)
- PTP4A2 (protein tyrosine phosphatase 4A2)
- RCN1 (reticulocalbin 1)
- RET (ret proto-oncogene)
- ROBO1 (roundabout guidance receptor 1)
- S100P (S100 calcium binding protein P)
- SCD (stearoyl-CoA desaturase)
- SCUBE2 (signal peptide, CUB domain and EGF like domain containing 2)
- SHMT2 (serine hydroxymethyltransferase 2)
- SLC7A11 (solute carrier family 7 member 11)
- STC2 (stanniocalcin 2)
- STEAP1 (STEAP family member 1)
- SYNE3 (spectrin repeat containing nuclear envelope family member 3)
- TFPI2 (tissue factor pathway inhibitor 2)
- THBD (thrombomodulin)
- TNFAIP2 (TNF alpha induced protein 2)
- TNFAIP6 (TNF alpha induced protein 6)
- TNFRSF10B (TNF receptor superfamily member 10b)
- TNFRSF11B (TNF receptor superfamily member 11b)
- TRIB3 (tribbles pseudokinase 3)
- TSC22D3 (TSC22 domain family member 3)
- USP6NL (USP6 N-terminal like)
- VEGFA (vascular endothelial growth factor A)
- XBP1 (X-box binding protein 1)

Down-regulated or lower (64):
MYH10 REEP1 HSPA1A MT1X CTSV DDX17 NUP85 HOPX LAMP5 ID3 RBP1 SYNGR3 SFRP4 TIMM8B DDX3Y GRB2 CD58 RPS4Y1 FBXO21 CTSS TENT5A ADRB2 SPP1 LBH MXRA7
CDCA4 ARG1 MT1H PDGFRA ITPRID2 GPX3 PTPRZ1 SST DNAJB1 FABP1 MT1HL1 ZBTB38 EIF1AY PDPN CAMK2N1 OLFM4 NHERF1 UGT2B17 ENC1 JMJD6 FLRT2 PUF60 TUBA4A TCF21 TNNT1
RNASE1 AOC1 H2BC8 SELENOP ATP10D SGK1 CCND2 JPT1 KDM3A VSNL1 ENPP2 PTCH1 F2R PAPSS2

Gene set: LJP006 MCF10A 3H-KIN001-043-10
